BA-07-GC72_1uM
Homo sapiens, Harmonizome dataset NIBR DRUG-seq U2OS MoA Box Gene Expression Profiles

Dose=1uM, Flutamide, Androgen Receptor Antagonists targeting AR, CYP1B1 (Novartis, 3397)

Link: https://pubchem.ncbi.nlm.nih.gov/compound/3397
Set type: drug perturbation
Association: gene-drug perturbation associations by differential expression of gene following drug perturbation
Measurement: gene expression by RNA-seq

Increased expression (1):
- RPS18 (ribosomal protein S18)
